LJP006 MDAMB231 24H-AZD-7762-0.37
Homo sapiens, Enrichr library LINCS L1000 Chem Pert

Set type: genes differentially expressed after treatment with a drug or compound
Resource: https://clue.io/

Up-regulated or higher (43):
A2M ABCC3 ABCG1 AHR ARL6IP5 CFI CTSA DDIT4 DLK1 DNAJC12 EFNA1 ETFB FGG FOXO4 GBP2 GRN ICAM1 LDLR LXN MAN1A1 MFAP2 MINDY1 NEU1 NNMT PLIN2
PRDX2 SCD SFTPB SHC1 SKAP2 SLC25A1 SLC6A8 SPATA20 SQSTM1 SULT1A1 SULT1C2 TFPI TMEM135 TPP1 TSPAN13 VCAM1 VEGFA WASHC4

Down-regulated or lower (52):
ADRB2 ALDH1A3 ANPEP AXL CBR3 CCNA2 CD24 CDC42EP3 CDC6 CLDN3 CRISP3 DES DPYSL3 DTL ENC1 FABP1 FABP5 FOSL1 G0S2 GINS2 HBB IL1RN KRT13 KRT5 LTF
LY6D MCM10 MMP3 MYB MYH11 MYO10 NAV3 NIBAN1 NRG1 OLFM4 PDLIM3 PLAC8 PODXL RFC3 RRM2 S100A2 SLC1A4 SLC43A3 SPATS2L SPRR1A SPRR3 TMEM123 TTN TXN YWHAE
ZBTB18 ZEB1
